# BRD-K92571446_WZ-3105_MCF10A_24_h_0.37_um

Organism: Homo sapiens
Source: Harmonizome dataset LINCS L1000 CMAP Signatures of Differentially Expressed Genes for Small Molecules
Set type: small molecule perturbation
Association: gene-small molecule associations by differential expression of gene following small molecule perturbation
Measurement: gene expression by L1000 assay

Increased expression (118):
- 1060P11.3
- A2M (alpha-2-macroglobulin)
- ACKR3 (atypical chemokine receptor 3)
- ADA2 (adenosine deaminase 2)
- ADD3 (adducin 3)
- ADM (adrenomedullin)
- AKAP9 (A-kinase anchoring protein 9)
- AQP1 (aquaporin 1 (Colton blood group))
- ATF3 (activating transcription factor 3)
- ATP6V0E2 (ATPase H+ transporting V0 subunit e2)
- AUTS2 (activator of transcription and developmental regulator AUTS2)
- BAG3 (BAG cochaperone 3)
- BBX (BBX high mobility group box domain containing)
- BCL7B (BAF chromatin remodeling complex subunit BCL7B)
- BLNK (B cell linker)
- BPGM (bisphosphoglycerate mutase)
- C1orf115 (chromosome 1 open reading frame 115)
- CA1 (carbonic anhydrase 1)
- CA12 (carbonic anhydrase 12)
- CD9 (CD9 molecule)
- CDH1 (cadherin 1)
- CGA (glycoprotein hormones, alpha polypeptide)
- CLU (clusterin)
- COL1A1 (collagen type I alpha 1 chain)
- COL1A2 (collagen type I alpha 2 chain)
- COL2A1 (collagen type II alpha 1 chain)
- COL3A1 (collagen type III alpha 1 chain)
- COXFA4L2 (cytochrome c oxidase hypoxia associated subunit FA4L2)
- CSRP2 (cysteine and glycine rich protein 2)
- CTSB (cathepsin B)
- CTSS (cathepsin S)
- CTSZ (cathepsin Z)
- CXCL2 (C-X-C motif chemokine ligand 2)
- CXCL3 (C-X-C motif chemokine ligand 3)
- DCN (decorin)
- EGFL6 (EGF like domain multiple 6)
- EXPH5 (exophilin 5)
- FERMT2 (FERM domain containing kindlin 2)
- FHL1 (four and a half LIM domains 1)
- FN1 (fibronectin 1)
- FUCA1 (alpha-L-fucosidase 1)
- GLUL (glutamate-ammonia ligase)
- GPM6B (glycoprotein M6B)
- GPX3 (glutathione peroxidase 3)
- GSN (gelsolin)
- H1-2 (H1.2 linker histone, cluster member)
- H2AC6 (H2A clustered histone 6)
- H2BC12 (H2B clustered histone 12)
- H2BC8 (H2B clustered histone 8)
- HAPLN1 (hyaluronan and proteoglycan link protein 1)
- HBB (hemoglobin subunit beta)
- HBD (hemoglobin subunit delta)
- HILPDA (hypoxia inducible lipid droplet associated)
- HIPK1 (homeodomain interacting protein kinase 1)
- HSPA2 (heat shock protein family A (Hsp70) member 2)
- ID2 (inhibitor of DNA binding 2)
- IFITM1 (interferon induced transmembrane protein 1)
- IGFBP7 (insulin like growth factor binding protein 7)
- ITM2C (integral membrane protein 2C)
- IVNS1ABP (influenza virus NS1A binding protein)
- JAG1 (jagged canonical Notch ligand 1)
- KIT (KIT proto-oncogene, receptor tyrosine kinase)
- KRT15 (keratin 15)
- KRT19 (keratin 19)
- LAPTM5 (lysosomal protein transmembrane 5)
- LEFTY1 (left-right determination factor 1)
- LPIN1 (lipin 1)
- LTBP1 (latent transforming growth factor beta binding protein 1)
- LXN (latexin)
- MAGEA3 (MAGE family member A3)
- MAGEA6 (MAGE family member A6)
- MAP1A (microtubule associated protein 1A)
- MMP9 (matrix metallopeptidase 9)
- MT1F (metallothionein 1F)
- MYO5A (myosin VA)
- NDRG1 (N-myc downstream regulated 1)
- PDLIM1 (PDZ and LIM domain 1)
- PECAM1 (platelet and endothelial cell adhesion molecule 1)
- PIK3R1 (phosphoinositide-3-kinase regulatory subunit 1)
- PLA2G2A (phospholipase A2 group IIA)
- PLBD1 (phospholipase B domain containing 1)
- PLPP3 (phospholipid phosphatase 3)
- PPBP (pro-platelet basic protein)
- PTN (pleiotrophin)
- RBP4 (retinol binding protein 4)
- REEP5 (receptor accessory protein 5)
- RGCC (regulator of cell cycle)
- RNF11 (ring finger protein 11)
- S100A4 (S100 calcium binding protein A4)
- SAT1 (spermidine/spermine N1-acetyltransferase 1)
- SCGB1A1 (secretoglobin family 1A member 1)
- SELENBP1 (selenium binding protein 1)
- SELENOP (selenoprotein P)
- SERPINA3 (serpin family A member 3)
- SH3YL1 (SH3 and SYLF domain containing 1)
- SLC14A1 (solute carrier family 14 member 1 (Kidd blood group))
- SLC15A2 (solute carrier family 15 member 2)
- SLC35A3 (solute carrier family 35 member A3)
- SORL1 (sortilin related receptor 1)
- SOX4 (SRY-box transcription factor 4)
- SPARC (secreted protein acidic and cysteine rich)
- SPARCL1 (SPARC like 1)
- ST6GAL1 (ST6 beta-galactoside alpha-2,6-sialyltransferase 1)
- STC1 (stanniocalcin 1)
- SYNE2 (spectrin repeat containing nuclear envelope protein 2)
- TF (transferrin)
- TMPRSS2 (transmembrane serine protease 2)
- TMT1A (thiol methyltransferase 1A)
- TNS1 (tensin 1)
- TSC22D3 (TSC22 domain family member 3)
- TXNIP (thioredoxin interacting protein)
- VNN1 (vanin 1)
- VWA5A (von Willebrand factor A domain containing 5A)
- WIF1 (Wnt inhibitory factor 1)
- XIST (X inactive specific transcript)
- YPEL5 (yippee like 5)
- ZFP36L2 (ZFP36 like 2 zinc finger CCCH-type)
- ZNF91 (zinc finger protein 91)

Decreased expression (73):
- ACD (ACD shelterin complex subunit and telomerase recruitment factor)
- AKR1B1 (aldo-keto reductase family 1 member B)
- ASCC3 (activating signal cointegrator 1 complex subunit 3)
- ATP5PD (ATP synthase peripheral stalk subunit d)
- BAG2 (BAG cochaperone 2)
- BASP1 (brain abundant membrane attached signal protein 1)
- BEX3 (brain expressed X-linked 3)
- BLMH (bleomycin hydrolase)
- C3 (complement C3)
- CCN1 (cellular communication network factor 1)
- CCNA2 (cyclin A2)
- CD24 (CD24 molecule)
- CDC25A (cell division cycle 25A)
- CDC25B (cell division cycle 25B)
- CDC6 (cell division cycle 6)
- CDK4 (cyclin dependent kinase 4)
- CKLF (chemokine like factor)
- CYCS (cytochrome c, somatic)
- DDX17 (DEAD-box helicase 17)
- DESI1 (desumoylating isopeptidase 1)
- DKK1 (dickkopf Wnt signaling pathway inhibitor 1)
- DUSP5 (dual specificity phosphatase 5)
- EIF4EBP1 (eukaryotic translation initiation factor 4E binding protein 1)
- EMG1 (EMG1 N1-specific pseudouridine methyltransferase)
- FADS1 (fatty acid desaturase 1)
- FEN1 (flap structure-specific endonuclease 1)
- GALE (UDP-galactose-4-epimerase)
- GOLGA8B (golgin A8 family member B)
- HOXC6 (homeobox C6)
- HSPD1 (heat shock protein family D (Hsp60) member 1)
- ID1 (inhibitor of DNA binding 1)
- IFIT1 (interferon induced protein with tetratricopeptide repeats 1)
- IMPDH2 (inosine monophosphate dehydrogenase 2)
- JPT1 (Jupiter microtubule associated homolog 1)
- KIF14 (kinesin family member 14)
- KRT7 (keratin 7)
- LAPTM4B (lysosomal protein transmembrane 4 beta)
- LRIG1 (leucine rich repeats and immunoglobulin like domains 1)
- LSM6 (LSM6 homolog, U6 small nuclear RNA and mRNA degradation associated)
- MAMLD1 (mastermind like domain containing 1)
- MAPKAPK3 (MAPK activated protein kinase 3)
- MCM3 (minichromosome maintenance complex component 3)
- MELK (maternal embryonic leucine zipper kinase)
- MRPL12 (mitochondrial ribosomal protein L12)
- MRPS12 (mitochondrial ribosomal protein S12)
- MRPS16 (mitochondrial ribosomal protein S16)
- MYBPC1 (myosin binding protein C1)
- NDUFS6 (NADH:ubiquinone oxidoreductase subunit S6)
- NME1 (NME/NM23 nucleoside diphosphate kinase 1)
- PDCD6 (programmed cell death 6)
- PFKM (phosphofructokinase, muscle)
- PLSCR3 (phospholipid scramblase 3)
- POP5 (POP5 ribonuclease P/MRP subunit)
- PPIC (peptidylprolyl isomerase C)
- PPIF (peptidylprolyl isomerase F)
- PRPF4 (pre-mRNA splicing tri-snRNP complex factor PRPF4)
- PSMG1 (proteasome assembly chaperone 1)
- PSPH (phosphoserine phosphatase)
- RAB31 (RAB31, member RAS oncogene family)
- RANBP1 (RAN binding protein 1)
- RFC2 (replication factor C subunit 2)
- S100A2 (S100 calcium binding protein A2)
- SKIC2 (SKI2 subunit of superkiller complex)
- SLIRP (SRA stem-loop interacting RNA binding protein)
- SRM (spermidine synthase)
- STOML2 (stomatin like 2)
- STUB1 (STIP1 homology and U-box containing protein 1)
- SUB1 (SUB1 regulator of transcription)
- TIMM17B (translocase of inner mitochondrial membrane 17B)
- TNNT1 (troponin T1, slow skeletal type)
- TRIP6 (thyroid hormone receptor interactor 6)
- TUBB6 (tubulin beta 6 class V)
- TYMS (thymidylate synthetase)
